# LJP008 HCC515 24H-tanespimycin-10

Organism: Homo sapiens
Source: Enrichr library LINCS L1000 Chem Pert
Set type: genes differentially expressed after treatment with a drug or compound
Resource: https://clue.io/

Up-regulated or higher (98):
- CLIC5 (CLIC family member 5)
- TSPAN13 (tetraspanin 13)
- CHORDC1 (cysteine and histidine rich domain containing 1)
- BAG3 (BAG cochaperone 3)
- MEF2C (myocyte enhancer factor 2C)
- NME4 (NME/NM23 nucleoside diphosphate kinase 4)
- PIR (pirin)
- TRIM38 (tripartite motif containing 38)
- PRSS23 (serine protease 23)
- AKR1C1 (aldo-keto reductase family 1 member C1)
- TSPYL5 (TSPY like 5)
- DNAJA1 (DnaJ heat shock protein family (Hsp40) member A1)
- ARG2 (arginase 2)
- FOXJ3 (forkhead box J3)
- SLC39A6 (solute carrier family 39 member 6)
- MSMB (microseminoprotein beta)
- AZGP1 (alpha-2-glycoprotein 1, zinc-binding)
- DNAJB1 (DnaJ heat shock protein family (Hsp40) member B1)
- IFI27 (interferon alpha inducible protein 27)
- SORD (sorbitol dehydrogenase)
- HSPA13 (heat shock protein family A (Hsp70) member 13)
- PECR (peroxisomal trans-2-enoyl-CoA reductase)
- PIK3R3 (phosphoinositide-3-kinase regulatory subunit 3)
- CRELD2 (CRELD disulfide isomerase 2)
- RGCC (regulator of cell cycle)
- GDE1 (glycerophosphodiester phosphodiesterase 1)
- GNAL (G protein subunit alpha L)
- MME (membrane metalloendopeptidase)
- KLK3 (kallikrein related peptidase 3)
- GIMAP4 (GTPase, IMAP family member 4)
- SCG2 (secretogranin II)
- RETREG1 (reticulophagy regulator 1)
- HSPA1A (heat shock protein family A (Hsp70) member 1A)
- ARMCX3 (armadillo repeat containing X-linked 3)
- CXCL13 (C-X-C motif chemokine ligand 13)
- ALCAM (activated leukocyte cell adhesion molecule)
- CCDC92 (coiled-coil domain containing 92)
- PRKCZ (protein kinase C zeta)
- TAC1 (tachykinin precursor 1)
- FOLR1 (folate receptor alpha)
- MAOA (monoamine oxidase A)
- CCND1 (cyclin D1)
- IDS (iduronate 2-sulfatase)
- JMJD6 (jumonji domain containing 6, arginine demethylase and lysine hydroxylase)
- ABHD4 (abhydrolase domain containing 4, N-acyl phospholipase B)
- ARF4 (ARF GTPase 4)
- HSPB1 (heat shock protein family B (small) member 1)
- HMOX1 (heme oxygenase 1)
- HSPA8 (heat shock protein family A (Hsp70) member 8)
- COL4A5 (collagen type IV alpha 5 chain)
- CDK7 (cyclin dependent kinase 7)
- TPD52 (tumor protein D52)
- HSPD1 (heat shock protein family D (Hsp60) member 1)
- SYBU (syntabulin)
- SV2C (synaptic vesicle glycoprotein 2C)
- MLLT11 (MLLT11 transcription factor 7 cofactor)
- COL11A1 (collagen type XI alpha 1 chain)
- AFF1 (ALF transcription elongation factor 1)
- RABAC1 (Rab acceptor 1)
- HSPB8 (heat shock protein family B (small) member 8)
- MXI1 (MAX interactor 1, dimerization protein)
- H2AC6 (H2A clustered histone 6)
- LSM5 (LSM5 homolog, U6 small nuclear RNA and mRNA degradation associated)
- LAMP2 (lysosome associated membrane protein 2)
- XBP1 (X-box binding protein 1)
- GPX3 (glutathione peroxidase 3)
- NNMT (nicotinamide N-methyltransferase)
- CDK19 (cyclin dependent kinase 19)
- TNFRSF21 (TNF receptor superfamily member 21)
- MSMO1 (methylsterol monooxygenase 1)
- SLC1A1 (solute carrier family 1 member 1)
- XIST (X inactive specific transcript)
- HSPH1 (heat shock protein family H (Hsp110) member 1)
- ARPP19 (cAMP regulated phosphoprotein 19)
- OAS1 (2'-5'-oligoadenylate synthetase 1)
- MYBPC1 (myosin binding protein C1)
- PLD3 (phospholipase D family member 3)
- TARP (TCR gamma alternate reading frame protein)
- SLC5A6 (solute carrier family 5 member 6)
- TNNC1 (troponin C1, slow skeletal and cardiac type)
- ARHGAP29 (Rho GTPase activating protein 29)
- MXRA7 (matrix remodeling associated 7)
- ME1 (malic enzyme 1)
- TIMP3 (TIMP metallopeptidase inhibitor 3)
- RGS2 (regulator of G protein signaling 2)
- MYO6 (myosin VI)
- HSPA6 (heat shock protein family A (Hsp70) member 6)
- CPS1 (carbamoyl-phosphate synthase 1)
- CD55 (CD55 molecule (Cromer blood group))
- SORBS2 (sorbin and SH3 domain containing 2)
- CASP7 (caspase 7)
- CALCOCO2 (calcium binding and coiled-coil domain 2)
- CES1 (carboxylesterase 1)
- CTH (cystathionine gamma-lyase)
- SERPINH1 (serpin family H member 1)
- SGCB (sarcoglycan beta)
- USP6NL (USP6 N-terminal like)
- ELOVL5 (ELOVL fatty acid elongase 5)

Down-regulated or lower (117):
- ADISSP (adipose secreted signaling protein)
- ALB (albumin)
- ALDH1A3 (aldehyde dehydrogenase 1 family member A3)
- ANXA1 (annexin A1)
- ARL4C (ARF like GTPase 4C)
- BPHL (biphenyl hydrolase like)
- CAPN1 (calpain 1)
- CCL2 (C-C motif chemokine ligand 2)
- CCNA2 (cyclin A2)
- CCNF (cyclin F)
- CD24 (CD24 molecule)
- CDC45 (cell division cycle 45)
- CDC7 (cell division cycle 7)
- CDCA4 (cell division cycle associated 4)
- CDKN1A (cyclin dependent kinase inhibitor 1A)
- CENPU (centromere protein U)
- CHIC2 (cysteine rich hydrophobic domain 2)
- CPB1 (carboxypeptidase B1)
- CRLF1 (cytokine receptor like factor 1)
- CSTA (cystatin A)
- CTNNAL1 (catenin alpha like 1)
- CYP27B1 (cytochrome P450 family 27 subfamily B member 1)
- DACT1 (dishevelled binding antagonist of beta catenin 1)
- DHFR (dihydrofolate reductase)
- DPYD (dihydropyrimidine dehydrogenase)
- DSP (desmoplakin)
- DTL (denticleless E3 ubiquitin protein ligase adapter)
- DUSP6 (dual specificity phosphatase 6)
- EFHD2 (EF-hand domain family member D2)
- ENPP2 (ectonucleotide pyrophosphatase/phosphodiesterase 2)
- EREG (epiregulin)
- EZH2 (enhancer of zeste 2 polycomb repressive complex 2 subunit)
- F3 (coagulation factor III, tissue factor)
- FABP5 (fatty acid binding protein 5)
- FANCI (FA complementation group I)
- FERMT1 (FERM domain containing kindlin 1)
- FGFR3 (fibroblast growth factor receptor 3)
- FOSL1 (FOS like 1, AP-1 transcription factor subunit)
- FST (follistatin)
- GALNT3 (polypeptide N-acetylgalactosaminyltransferase 3)
- GATM (glycine amidinotransferase)
- GINS1 (GINS complex subunit 1)
- GINS2 (GINS complex subunit 2)
- GLI2 (GLI family zinc finger 2)
- H4C3 (H4 clustered histone 3)
- HELLS (helicase, lymphoid specific)
- HES1 (hes family bHLH transcription factor 1)
- HGF (hepatocyte growth factor)
- HP (haptoglobin)
- ID1 (inhibitor of DNA binding 1)
- ID2 (inhibitor of DNA binding 2)
- ID4 (inhibitor of DNA binding 4)
- IER3 (immediate early response 3)
- IL17RB (interleukin 17 receptor B)
- INAVA (innate immunity activator)
- ITGA6 (integrin subunit alpha 6)
- JAG1 (jagged canonical Notch ligand 1)
- KCTD12 (potassium channel tetramerization domain containing 12)
- KIT (KIT proto-oncogene, receptor tyrosine kinase)
- KLF4 (KLF transcription factor 4)
- LEFTY1 (left-right determination factor 1)
- LIG1 (DNA ligase 1)
- LMNB1 (lamin B1)
- LOC100505650
- LTF (lactotransferrin)
- MAN1C1 (mannosidase alpha class 1C member 1)
- MCM3 (minichromosome maintenance complex component 3)
- MCM4 (minichromosome maintenance complex component 4)
- MCM5 (minichromosome maintenance complex component 5)
- MCM6 (minichromosome maintenance complex component 6)
- MCUB (mitochondrial calcium uniporter dominant negative subunit beta)
- MELK (maternal embryonic leucine zipper kinase)
- MMP12 (matrix metallopeptidase 12)
- MSH2 (mutS homolog 2)
- MUC1 (mucin 1, cell surface associated)
- NTS (neurotensin)
- NXT1 (nuclear transport factor 2 like export factor 1)
- PCNA (proliferating cell nuclear antigen)
- PCSK1 (proprotein convertase subtilisin/kexin type 1)
- PDGFRA (platelet derived growth factor receptor alpha)
- PER3 (period circadian regulator 3)
- PLBD1 (phospholipase B domain containing 1)
- PLK1 (polo like kinase 1)
- POLE (DNA polymerase epsilon, catalytic subunit)
- POLE2 (DNA polymerase epsilon 2, accessory subunit)
- PRIM1 (DNA primase subunit 1)
- PSRC1 (proline and serine rich coiled-coil 1)
- PXMP2 (peroxisomal membrane protein 2)
- RAD51C (RAD51 paralog C)
- REG1A (regenerating family member 1 alpha)
- RFC2 (replication factor C subunit 2)
- RFC4 (replication factor C subunit 4)
- RMI1 (RecQ mediated genome instability 1)
- RPS4Y1 (ribosomal protein S4 Y-linked 1)
- RPS6KA1 (ribosomal protein S6 kinase A1)
- SCD5 (stearoyl-CoA desaturase 5)
- SERPINA1 (serpin family A member 1)
- SERPINB5 (serpin family B member 5)
- SERPING1 (serpin family G member 1)
- SFRP1 (secreted frizzled related protein 1)
- SLC22A4 (solute carrier family 22 member 4)
- SNAI2 (snail family transcriptional repressor 2)
- SOX9 (SRY-box transcription factor 9)
- SPINK1 (serine peptidase inhibitor Kazal type 1)
- STEAP3 (STEAP3 metalloreductase)
- STX1A (syntaxin 1A)
- SUV39H1 (SUV39H1 histone lysine methyltransferase)
- SYNJ2 (synaptojanin 2)
- TACC3 (transforming acidic coiled-coil containing protein 3)
- TCN1 (transcobalamin 1)
- TF (transferrin)
- TFDP1 (transcription factor Dp-1)
- TFF3 (trefoil factor 3)
- UNG (uracil DNA glycosylase)
- VCAN (versican)
- WEE1 (WEE1 G2 checkpoint kinase)
- YWHAE (tyrosine 3-monooxygenase/tryptophan 5-monooxygenase activation protein epsilon)
